Organism: Homo sapiens
Source: Enrichr library LINCS L1000 Chem Pert
Set type: genes differentially expressed after treatment with a drug or compound
Resource: https://clue.io/

Up-regulated or higher (144):
NPDC1, ZNF91, GSPT2, ERBB2, H2BC5, BNIP3L, PSD3, MGLL, TRAF5, ID4, ATP9A, TM4SF1, RRAGD, BEX3, ZMIZ1, SPATA20, CSGALNACT1, GULP1, ASAH1, LDOC1, H2AC6, LXN, IGFBP3, EIF4B, WDFY3,
CIRBP, DUSP4, CCNL2, LCN2, CDK19, CLTA, H1-2, CDC42BPB, SPOCK1, IMPDH2, IGBP1, NPC1, LAMC2, RAP1GAP, LOC100272216, PDZD2, RGL2, DNAJB2, FOXO3, GOLGA8A, MUM1, CCNG2, JADE2, MARCKS, S100A12,
MAST4, USP34, LAMB2, RPL31, KCNMA1, LAMP2, LGALS8, BTG1, SEZ6L2, PLEKHA5, TARBP1, CHI3L1, MMP7, PDGFD, IDUA, DLK1, SMYD2, WDR45, PCM1, ABCC4, LOC100506168, PDGFC, IRS2, KIZ, SQSTM1,
TRIB1, IRS1, MAFF, OGT, GPX4, MTSS1, PAPSS2, GOLGA8B, IDS, TOMM20, ANKRD36B, ENOSF1, TNFSF10, AMDHD2, TTC3, MID1, GUSBP3, WAC, P4HTM, CCDC93, EGFR, WSB1, FXR1, GPR137B, PILRB,
PDLIM5, COCH, ALCAM, COL9A2, RND3, PDLIM4, FOXN3, NPIPA1, TLE1, SORL1, PDZRN3, GPC4, TENT5A, ZNF292, PTEN, VPS13B, CDKN1B, GOLGA8H, ENPP2, SLC35E2B, PRKD1, RNASET2, MAGED1, DAAM1, CST1,
BPTF, MLPH, PLAAT3, N4BP2L2, NPIPB3, CTSA, PTN, HBP1, GCC2, ALG13, PPP3CA, SAT1, SNAP25, RRAGC, TPP1, HNRNPD, LAMA3, ZNF83, SH3BGRL

Down-regulated or lower (127):
GBP1 RFX5 CKS1B RFC2 GLDC STMN1 RAD51 PCK2 CDK2 POLE2 CENPU BRCA1 FANCI CCNA2 NME1 H2AX ACOT7 STOM CDK1 LRRC59 TK1 RFC4 ANPEP EBP LIG1
PCNA GINS1 DUT GARS1 PHLDA2 PDIA4 MSH6 NQO1 LSM4 ELOVL6 PHGDH MCM7 ZWINT HLA-DQB1 POLR3K MAL DDIT4 RFC3 SLC27A2 ADH1B TMPO TFRC BIRC5 MCM6 GINS2
PCLAF ATAD2 VRK1 TSPAN13 CLIC4 CDCA4 BAG3 LTF ASF1B AKR1B10 IL7R MCM5 FABP1 ITGAE MARS1 DCTPP1 MYBL2 RRM2 DHFR RMI1 SRSF3 EIF4EBP1 TUBG1 PPIF NUDT1
TRIP13 HBB MTHFD2 LMO4 PSPH ST6GALNAC2 EMP3 PGC CDC6 TMEM97 TYMS LYZ HLA-DQA1 SKP2 IGFBP5 EZH2 PYCR1 CETN2 MYCBP FEN1 PNP IL32 CYCS NAT1 TIGAR
MCM10 NELL2 PODXL CHEK2 CCNE2 MCAM CSTA MCM2 PSAT1 MCM4 RNASEH2A DTL MCM3 CXCL10 CXCL9 TAGLN2 MICB TIMELESS SRSF7 CCL20 SQLE WARS1 SDF2L1 CDC25A H4C3
DIO1 RRM1

Gene list: LJP006 LNCAP 24H-WYE-125132-3.33
